Gene list: levcycloserine-4346
Species: Homo sapiens
Database: Harmonizome dataset CMAP Signatures of Differentially Expressed Genes for Small Molecules
Set type: small molecule perturbation
Association: gene-small molecule associations by differential expression of gene following small molecule perturbation
Measurement: gene expression by microarray

Increased expression (100):
ACADL, FGF21, CD47, SLC24A1, DIRAS3, GPER1, HECW1, CTNS, TBL1Y, ICOSLG, STOM, TGFBR1, SLC17A7, SLC35G2, PRODH2, CEACAM1, SSX3, ADAM29, BMP15, TAF7L, FRMD1, SHOX2, BTBD7, SRGAP3, PTPRB,
DOCK6, KMO, BRDT, SLC19A1, ADH7, GAS7, PLK3, ACP3, JAM3, H2BC3, ZC3H13, CDH8, EMSY, PLSCR4, ZNF507, PTPN22, COL10A1, LINC00216, COL14A1, EMC3, ARHGEF10, PCDHGA8, EFS, YPEL1, KRT4,
ATP11A, LMO1, TBKBP1, CEP41, SYDE1, PLAC4, CHRNA10, CFAP68, MC5R, DNAH7, KCND3, COL4A6, BARX2, VPS13C, SLC30A10, DUSP9, CD200, MASP1, MIIP, ELOA2, DOC2B, FLT3, NKX2-5, SYNE1, CCDC33,
SLC6A6, RELN, PFKFB2, ADRA1A, RBFOX1, TNS1, KCNJ8, SORBS1, WAPL, BCL2, GPR135, IL37, LIMK1, ZNF235, GRM2, GFER, TDRD12, TEX13B, MXD4, PGLYRP4, MOBP, STAB2, ACADS, TBX3, MAN1C1

Decreased expression (99):
- ACTG2 (actin gamma 2, smooth muscle)
- ADAMTS12 (ADAM metallopeptidase with thrombospondin type 1 motif 12)
- ANXA2P3 (annexin A2 pseudogene 3)
- ARPIN (actin related protein 2/3 complex inhibitor)
- ARRB1 (arrestin beta 1)
- BCORL1 (BCL6 corepressor like 1)
- CAMK1 (calcium/calmodulin dependent protein kinase I)
- CCNO (cyclin O)
- CDC42EP1 (CDC42 effector protein 1)
- CDH18 (cadherin 18)
- CGA (glycoprotein hormones, alpha polypeptide)
- CHRNB2 (cholinergic receptor nicotinic beta 2 subunit)
- CLBA1 (clathrin binding box of aftiphilin containing 1)
- CLSTN2 (calsyntenin 2)
- CRIP1 (cysteine rich protein 1)
- CYP17A1 (cytochrome P450 family 17 subfamily A member 1)
- CYP1A1 (cytochrome P450 family 1 subfamily A member 1)
- DDIT3 (DNA damage inducible transcript 3)
- DDX51 (DEAD-box helicase 51)
- DIXDC1 (DIX domain containing 1)
- DNASE1L2 (deoxyribonuclease 1 like 2)
- DOCK1 (dedicator of cytokinesis 1)
- DPY19L1P1 (DPY19L1 pseudogene 1)
- DYRK3 (dual specificity tyrosine phosphorylation regulated kinase 3)
- EGFL7 (EGF like domain multiple 7)
- ENTPD7 (ectonucleoside triphosphate diphosphohydrolase 7)
- EPHX2 (epoxide hydrolase 2)
- ERMAP (erythroblast membrane associated protein (Scianna blood group))
- ERN2 (endoplasmic reticulum to nucleus signaling 2)
- F3 (coagulation factor III, tissue factor)
- FBRS (fibrosin)
- FBXO2 (F-box protein 2)
- FER (FER tyrosine kinase)
- FHOD1 (formin homology 2 domain containing 1)
- FKBP1B (FKBP prolyl isomerase 1B)
- FKRP (fukutin related protein)
- FLJ11710
- FSTL1 (follistatin like 1)
- GALNT12 (polypeptide N-acetylgalactosaminyltransferase 12)
- GAS2 (growth arrest specific 2)
- GFI1 (growth factor independent 1 transcriptional repressor)
- GIT1 (GIT ArfGAP 1)
- GNG7 (G protein subunit gamma 7)
- GPATCH3 (G-patch domain containing 3)
- GPRC5D (G protein-coupled receptor class C group 5 member D)
- GREB1L (GREB1 like retinoic acid receptor coactivator)
- H3C2 (H3 clustered histone 2)
- HDAC7 (histone deacetylase 7)
- HEY2 (hes related family bHLH transcription factor with YRPW motif 2)
- HLA-J (major histocompatibility complex, class I, J (pseudogene))
- HOXC4 (homeobox C4)
- IDI2-AS1 (IDI2 antisense RNA 1)
- IFI27 (interferon alpha inducible protein 27)
- KCNK12 (potassium two pore domain channel subfamily K member 12)
- KIAA0319L (KIAA0319 like)
- KLHL26 (kelch like family member 26)
- LONRF3 (LON peptidase N-terminal domain and ring finger 3)
- LYRM9 (LYR motif containing 9)
- MBTD1 (mbt domain containing 1)
- MFAP2 (microfibril associated protein 2)
- MMP15 (matrix metallopeptidase 15)
- MTHFD2L (methylenetetrahydrofolate dehydrogenase (NADP+ dependent) 2 like)
- NFKBIL1 (NFKB inhibitor like 1)
- NME5 (NME/NM23 family member 5)
- NPTX1 (neuronal pentraxin 1)
- OLFML2A (olfactomedin like 2A)
- OPLAH (5-oxoprolinase, ATP-hydrolysing)
- PAIP2B (poly(A) binding protein interacting protein 2B)
- PARP3 (poly(ADP-ribose) polymerase family member 3)
- PCOTH (prostate and testis expressed opposite C1QTNF9B and MIPEP)
- PICK1 (protein interacting with PRKCA 1)
- PLAC1 (placenta associated 1)
- RAB40C (RAB40C, member RAS oncogene family)
- REM1 (RRAD and GEM like GTPase 1)
- RND1 (Rho family GTPase 1)
- RNF125 (ring finger protein 125)
- RNF126P1 (ring finger protein 126 pseudogene 1)
- RUFY2 (RUN and FYVE domain containing 2)
- S100A7 (S100 calcium binding protein A7)
- SAYSD1 (SAYSVFN motif domain containing 1)
- SLPI (secretory leukocyte peptidase inhibitor)
- SND1-IT1 (SND1 intronic transcript 1)
- SOAT2 (sterol O-acyltransferase 2)
- STRA6 (signaling receptor and transporter of retinol STRA6)
- TAB1 (TGF-beta activated kinase 1 (MAP3K7) binding protein 1)
- TCP10L3 (t-complex 10 like 3 (pseudogene))
- TDRD1 (tudor domain containing 1)
- TH (tyrosine hydroxylase)
- TPSG1 (tryptase gamma 1)
- TSNAXIP1 (translin associated factor X interacting protein 1)
- TUBA4B (tubulin alpha 4b)
- USB1 (U6 snRNA biogenesis phosphodiesterase 1)
- USP20 (ubiquitin specific peptidase 20)
- ZBTB6 (zinc finger and BTB domain containing 6)
- ZFHX4 (zinc finger homeobox 4)
- ZNF286A (zinc finger protein 286A)
- ZNF446 (zinc finger protein 446)
- ZNF532 (zinc finger protein 532)
- ZNF551 (zinc finger protein 551)
